GSE207611,GSE207612 0 V 2 CISPLATIN HUMAN
Homo sapiens, Enrichr library RummaGEO DrugPerturbations 2025

Study: GSE207611, GSE207612
Set type: genes differentially expressed after treatment with a drug or compound
Resource: https://rummageo.com/

Up-regulated or higher (174):
MFSD2A LYRM2 NOC3L UNG GJC3 ZMYND19 ABHD3 ANKRD10 NR1D2 ZNF180 LSM11 TTPAL PCNA NEURL4 GCC1 C17orf58 ZNF664 TMED7-TICAM2 WNT10B PWWP2A FZD6 NABP1 GRPEL2 ZNF761 HEXIM1
ZNF354A GMNN EXO1 RNF168 RCBTB1 SEMA4F CREBZF AP4B1 EXOG MARS2 RNF149 PM20D2 ZNF770 FEN1 CEP85 KANSL2 XRCC2 SLC35B4 FAM219B ACAD8 KBTBD6 SLC25A15 TIA1 MBD4 EIF1AX
IFIT5 RSRP1 FBXO28 DSN1 CDC25A TAOK2 SACS CALM1 ZNF202 MRM2 AIRIM NOP56 AMY2B TMEM106C RLIG1 CYBRD1 AP3M2 MCM10 CCNJ GOLGA7 CDC6 SLC25A17 DUSP14 POLR2D TTC13
S100PBP ZHX1 ZNF239 ISG20L2 YPEL5 UBC MIER3 ABCG2 ZNF146 ALKBH1 KLHL42 UAP1 CD8A CSRNP2 ORAI2 SOCS4 ARRDC3 ZNF181 ZNF550 USP46 GCNT1 POLR1B RAB9A HBEGF PIGX
ICMT E2F7 CCNE2 ASDURF PRAME YARS2 MRM3 FIGNL1 CD27 ZBED8L GLS2 SRSF6 RFC2 MTHFD2 BRF2 FAM111B CCNE1 TMEM70 ATG12 ABHD5 URB2 ZNF200 CRKL ASB13 TRIM27
FAM217B ZPR1 ZDHHC6 ETNK1 CTSC JOSD1 PURA TIGAR UXT C5orf24 TCF19 SLC1A3 USP1 APPL1 TUBGCP4 AKAP1 LONRF1 MTMR4 ZBTB33 ZNF253 ZFP37 MTX3 PTAR1 SLC1A5 TXNIP
GUCA1B TIFA CIAO2A AMACR DNTTIP2 FSTL3 HSDL1 TRIM35 GINS4 RND3 SLC30A1 PCDH9 TSR1 COA7 DDX6 AP5M1 FBXL6 RRM2 ZNF483 MACIR PRPF4 ZNF443 TOR1AIP2 GNPDA1

Down-regulated or lower (327):
ABHD2, ADAMTS9, ADGRE5, AFG2A, AGAP1, AKAP13, ALPK1, ANKRD44, ANTXR2, APAF1, AREG, ARHGAP11A, ARHGAP18, ARHGAP24, ARHGAP26, ARHGAP42, ARHGEF12, ARHGEF28, ARHGEF3, ARID5B, ASAP1, ASPM, AURKA, BAIAP2L1, BAZ2B,
BICC1, BIRC3, BIRC6, BMPR1B, BORA, BUB1, BUB1B, CADPS2, CAMK1D, CAPRIN2, CARMIL1, CASK, CCDC88C, CCNB1, CCNF, CDCA2, CDCA8, CDK6, CDKL5, CENPA, CENPE, CENPF, CEP112, CEP170, CEP192,
CEP350, CHD6, CHST11, CKAP2, CKAP2L, CKAP5, CKS2, CLEC16A, CLMN, CNKSR3, CNTNAP3B, CNTRL, COL27A1, CREB5, CTBP2, CUX1, DCBLD1, DCDC2, DDX10, DENND4C, DEPDC1, DHH, DIP2B, DIS3L2, DISC1,
DLG1, DOCK1, DOCK10, DOCK4, DOCK7, DOCK9, DPYD, DRC8, DUSP4, DYRK1A, EHBP1, EHMT1, EML4, EPB41L2, EPHA3, EPHA4, EPHB2, ERC1, EREG, ETS1, EVI5, EXOC4, EXOC6B, EXT1, FANCC,
FARS2, FBXW7, FER, FGD4, FLNB, FMNL2, FNDC3B, FRMD4B, FRYL, FTO, G2E3, GAB2, GALNT10, GALNT18, GAS2L3, GNAQ, GPSM2, GREB1L, GRK5, H1-2, H1-3, H1-4, H1-5, H2AC11, H2AC12,
H2AC14, H2AC19, H2AC20, H2AC21, H2AC25, H2AC4, H2AC6, H2AC7, H2BC11, H2BC12, H2BC13, H2BC14, H2BC15, H2BC17, H2BC18, H2BC21, H2BC26, H2BC4, H2BC5, H2BC9, H3C13, H3C7, H4C15, HERC1, HIVEP3,
HJURP, HMGA2, HMGB2, HMMR, HYLS1, INCENP, INPP4B, INPP5A, INVS, ITPR2, ITSN1, JADE2, KATNIP, KDM4C, KIAA0586, KIAA1549L, KIF14, KIF16B, KIF18A, KIF18B, KIF20A, KIF23, KIFC1, KLF12, KLF6,
KMT2C, LARGE1, LPAR1, LPP, LRBA, LYST, MACF1, MAML2, MAP3K5, MAP4K4, MBNL2, MCTP1, MED13L, MGAT5, MLLT3, MPG, MSI2, MTCL2, MYO10, MYO18A, MYOF, NAV2, NAV3, NBAS, NBPF14,
NCKAP5, NCOA1, NCOA2, NCOA3, NEK2, NHS, NIBAN1, NLGN1, NPAS2, NRG1, NT5C, NUP98, OR2L2, OSBPL10, PARD3, PDE7B, PDS5B, PIBF1, PIF1, PIP4K2A, PLAU, PLEKHA5, PLK1, PLXNA2, PMEPA1,
POU2F1, PPP1R12A, PPP1R9A, PRC1, PRELID2, PRG2, PRKCA, PRKD1, PRR11, PSD3, PSRC1, PTK2, PTPN13, PTPRG, PTPRJ, PTPRK, PTPRM, RABGAP1L, RACGAP1, RAPGEF6, RASA3, RASAL2, RASGRF2, RBM47, RBMS1,
RIPK4, RPTOR, RSRC1, SACK1D, SBF2, SCAPER, SCFD2, SEMA3A, SENP7, SEPTIN9, SFPQ, SGPP2, SH3BP4, SH3RF3, SHANK2, SHB, SHH, SIPA1L2, SLC25A2, SLC2A13, SLC4A7, SLTM, SMURF1, SMURF2, SND1,
SORBS1, SOX5, SPIDR, SPTBN1, SPTLC3, SRGAP2, SRGAP2B, SRGAP2C, STK17A, SULF2, SVIL, SYNJ2, SYTL5, TACC2, TANC1, TAOK3, TBC1D5, TBC1D8, TENM3, TGFB2, TGFBR2, TLK2, TMEM51, TMTC2, TNRC6B,
TNS3, TOP2A, TPST1, TPX2, TRERF1, TRIM44, TRIO, TRPS1, TTK, TYW1, UTRN, UVRAG, VPS13A, VPS13B, WDR70, XPR1, ZBTB20, ZEB1, ZFAND3, ZFAT, ZMIZ1, ZMYND8, ZNF350, ZNF407, ZNF469,
ZNF608, ZNF609
